Organism: Homo sapiens
Source: Harmonizome dataset Tahoe Therapeutics Tahoe 100M Perturbation Atlas
Set type: drug perturbation
Association: gene-drug perturbation associations by differential expression of gene following drug perturbation
Measurement: gene expression by RNA-seq

Increased expression (100):
- TMSB4X (thymosin beta 4 X-linked)
- EEF1A1 (eukaryotic translation elongation factor 1 alpha 1)
- EIF4A2 (eukaryotic translation initiation factor 4A2)
- HSP90AB1 (heat shock protein 90 alpha family class B member 1)
- NFAT5 (nuclear factor of activated T cells 5)
- MINDY2 (MINDY lysine 48 deubiquitinase 2)
- PGK1 (phosphoglycerate kinase 1)
- ECT2 (epithelial cell transforming 2)
- PPP3CA (protein phosphatase 3 catalytic subunit alpha)
- UBR5 (ubiquitin protein ligase E3 component n-recognin 5)
- ERO1A (endoplasmic reticulum oxidoreductase 1 alpha)
- DSCAM (DS cell adhesion molecule)
- ADAM10 (ADAM metallopeptidase domain 10)
- GOLGA4 (golgin A4)
- RBM39 (RNA binding motif protein 39)
- TTC3 (tetratricopeptide repeat domain 3)
- CRIM1 (cysteine rich transmembrane BMP regulator 1)
- ENO1 (enolase 1)
- RBPJ (recombination signal binding protein for immunoglobulin kappa J region)
- PDE4B (phosphodiesterase 4B)
- PABPC1 (poly(A) binding protein cytoplasmic 1)
- KMT2E (lysine methyltransferase 2E (inactive))
- BNIP3L (BCL2 interacting protein 3 like)
- ZCCHC7 (zinc finger CCHC-type containing 7)
- QKI (QKI, KH domain containing RNA binding)
- VCL (vinculin)
- FNDC3B (fibronectin type III domain containing 3B)
- TBL1XR1 (TBL1X/Y related 1)
- JMJD1C (jumonji domain containing 1C)
- CANX (calnexin)
- GBE1 (1,4-alpha-glucan branching enzyme 1)
- ZFAND3 (zinc finger AN1-type containing 3)
- COPB1 (coat protein complex I subunit beta 1)
- EVI5 (ecotropic viral integration site 5)
- HSPA9 (heat shock protein family A (Hsp70) member 9)
- PRELID2 (PRELI domain containing 2)
- SEC31A (SEC31 homolog A, COPII component)
- LDHA (lactate dehydrogenase A)
- APP (amyloid beta precursor protein)
- PICALM (phosphatidylinositol binding clathrin assembly protein)
- ZNF608 (zinc finger protein 608)
- SSBP2 (single stranded DNA binding protein 2)
- ATM (ATM serine/threonine kinase)
- NBAS (NBAS subunit of NRZ tethering complex)
- USP9X (ubiquitin specific peptidase 9 X-linked)
- ELOVL5 (ELOVL fatty acid elongase 5)
- SAMD4A (sterile alpha motif domain containing 4A)
- NUP58 (nucleoporin 58)
- TJP1 (tight junction protein 1)
- INPP4B (inositol polyphosphate-4-phosphatase type II B)
- ZFC3H1 (zinc finger C3H1-type containing)
- MYOF (myoferlin)
- CPED1 (cadherin like and PC-esterase domain containing 1)
- LOC112694756 (uncharaterized LOC112694756)
- TGFBR3 (transforming growth factor beta receptor 3)
- UBC (ubiquitin C)
- INSIG2 (insulin induced gene 2)
- TMEM39A (transmembrane protein 39A)
- TOP2B (DNA topoisomerase II beta)
- ASPH (aspartate beta-hydroxylase)
- P4HA1 (prolyl 4-hydroxylase subunit alpha 1)
- SMYD3 (SET and MYND domain containing 3)
- PTTG1IP (PTTG1 interacting protein)
- CD47 (CD47 molecule)
- LPP (LIM domain containing preferred translocation partner in lipoma)
- MON2 (MON2 regulator of endosome-to-Golgi trafficking)
- TNRC6B (trinucleotide repeat containing adaptor 6B)
- GDI2 (GDP dissociation inhibitor 2)
- NFIA (nuclear factor I A)
- ZEB1 (zinc finger E-box binding homeobox 1)
- DYNC1H1 (dynein cytoplasmic 1 heavy chain 1)
- AUH (AU RNA binding methylglutaconyl-CoA hydratase)
- HELZ (helicase with zinc finger)
- SPTBN1 (spectrin beta, non-erythrocytic 1)
- PLK2 (polo like kinase 2)
- SMG1 (SMG1 nonsense mediated mRNA decay associated PI3K related kinase)
- PPP2R2A (protein phosphatase 2 regulatory subunit Balpha)
- TMF1 (TATA element modulatory factor 1)
- EZR (ezrin)
- SQSTM1 (sequestosome 1)
- NCKAP1 (NCK associated protein 1)
- DYRK1A (dual specificity tyrosine phosphorylation regulated kinase 1A)
- EMSY (EMSY transcriptional repressor, BRCA2 interacting)
- OSBPL8 (oxysterol binding protein like 8)
- EIF2AK3 (eukaryotic translation initiation factor 2 alpha kinase 3)
- HSPA8 (heat shock protein family A (Hsp70) member 8)
- CAMTA1 (calmodulin binding transcription activator 1)
- CDC73 (cell division cycle 73)
- CNOT6L (CCR4-NOT transcription complex subunit 6 like)
- KDM2A (lysine demethylase 2A)
- PDGFC (platelet derived growth factor C)
- NBEA (neurobeachin)
- GNPDA1 (glucosamine-6-phosphate deaminase 1)
- RNF145 (ring finger protein 145)
- CLTC (clathrin heavy chain)
- PCBP2 (poly(rC) binding protein 2)
- AGAP1 (ArfGAP with GTPase domain, ankyrin repeat and PH domain 1)
- ANXA1 (annexin A1)
- EPS8 (EGFR pathway substrate 8, signaling adaptor)
- FAM13A (family with sequence similarity 13 member A)

Decreased expression (100):
- RPS6 (ribosomal protein S6)
- GAPDH (glyceraldehyde-3-phosphate dehydrogenase)
- PTMA (prothymosin alpha)
- RPS8 (ribosomal protein S8)
- PKM (pyruvate kinase M1/2)
- RPL35A (ribosomal protein L35a)
- TPT1 (tumor protein, translationally-controlled 1)
- RPLP1 (ribosomal protein lateral stalk subunit P1)
- RPL31 (ribosomal protein L31)
- RPL23 (ribosomal protein L23)
- RPL34 (ribosomal protein L34)
- RPS19 (ribosomal protein S19)
- RPLP2 (ribosomal protein lateral stalk subunit P2)
- RPL37A (ribosomal protein L37a)
- RPL26 (ribosomal protein L26)
- HSP90AA1 (heat shock protein 90 alpha family class A member 1)
- BMP10 (bone morphogenetic protein 10)
- RPL9 (ribosomal protein L9)
- RPS3 (ribosomal protein S3)
- S100A4 (S100 calcium binding protein A4)
- S100A9 (S100 calcium binding protein A9)
- RPL19 (ribosomal protein L19)
- RPL36 (ribosomal protein L36)
- RPS25 (ribosomal protein S25)
- RPL12 (ribosomal protein L12)
- B3GALT1 (beta-1,3-galactosyltransferase 1)
- RPS13 (ribosomal protein S13)
- TMSB10 (thymosin beta 10)
- RPS29 (ribosomal protein S29)
- RPS23 (ribosomal protein S23)
- HSPB1 (heat shock protein family B (small) member 1)
- RPL28 (ribosomal protein L28)
- RPS21 (ribosomal protein S21)
- RPS12 (ribosomal protein S12)
- AHNAK (AHNAK nucleoprotein)
- HSPD1 (heat shock protein family D (Hsp60) member 1)
- EEF1G (eukaryotic translation elongation factor 1 gamma)
- ACTG1 (actin gamma 1)
- PFN1 (profilin 1)
- RPL5 (ribosomal protein L5)
- RPS24 (ribosomal protein S24)
- RPL27A (ribosomal protein L27a)
- RPS14 (ribosomal protein S14)
- RPS16 (ribosomal protein S16)
- FTL (ferritin light chain)
- ARL4C (ARF like GTPase 4C)
- RPS2 (ribosomal protein S2)
- STAT1 (signal transducer and activator of transcription 1)
- TNFRSF11B (TNF receptor superfamily member 11b)
- HMGA1 (high mobility group AT-hook 1)
- RPL35 (ribosomal protein L35)
- RACK1 (receptor for activated C kinase 1)
- S100A6 (S100 calcium binding protein A6)
- POTEF (POTE ankyrin domain family member F)
- PRDX2 (peroxiredoxin 2)
- PABPN1 (poly(A) binding protein nuclear 1)
- RPS27 (ribosomal protein S27)
- PTMS (parathymosin)
- HMGB1 (high mobility group box 1)
- DIAPH3 (diaphanous related formin 3)
- RPS17 (ribosomal protein S17)
- RPL30 (ribosomal protein L30)
- S100A10 (S100 calcium binding protein A10)
- PPDPF (pancreatic progenitor cell differentiation and proliferation factor)
- RPL7A (ribosomal protein L7a)
- RPL38 (ribosomal protein L38)
- RPL32 (ribosomal protein L32)
- RPS11 (ribosomal protein S11)
- RPL11 (ribosomal protein L11)
- TPM4 (tropomyosin 4)
- RPL8 (ribosomal protein L8)
- COX4I1 (cytochrome c oxidase subunit 4I1)
- RPL18 (ribosomal protein L18)
- CALM2 (calmodulin 2)
- RPLP0 (ribosomal protein lateral stalk subunit P0)
- RPS15 (ribosomal protein S15)
- SMC3 (structural maintenance of chromosomes 3)
- LDHB (lactate dehydrogenase B)
- RPL13A (ribosomal protein L13a)
- RPS20 (ribosomal protein S20)
- ASTN2 (astrotactin 2)
- HLA-B (major histocompatibility complex, class I, B)
- MYL12B (myosin light chain 12B)
- IFI16 (interferon gamma inducible protein 16)
- EBNA1BP2 (EBNA1 binding protein 2)
- GLI2 (GLI family zinc finger 2)
- RPS10 (ribosomal protein S10)
- RPL36A (ribosomal protein L36a)
- NUCKS1 (nuclear casein kinase and cyclin dependent kinase substrate 1)
- RPS4X (ribosomal protein S4 X-linked)
- HEG1 (heart development protein with EGF like domains 1)
- RPS5 (ribosomal protein S5)
- RPL10A (ribosomal protein L10a)
- SPRY4 (sprouty RTK signaling antagonist 4)
- RPL27 (ribosomal protein L27)
- EMP3 (epithelial membrane protein 3 (MAM blood group))
- RPL17-C18orf32 (RPL17-C18orf32 readthrough)
- PHF14 (PHD finger protein 14)
- CALM1 (calmodulin 1)
- NACA (nascent polypeptide associated complex subunit alpha)

Set: Artemether_SNU-1
Artemether perturbation in SNU-1 cell line (Tahoe Therapeutics)
